Organism: Homo sapiens
Source: Enrichr library RummaGEO DrugPerturbations 2025 (part 2 of 2)
Set type: genes differentially expressed after treatment with a drug or compound
Resource: https://rummageo.com/

Up-regulated or higher, continued:
TTC17, TTC31, TTC39B, TTC7A, TTC8, TTI1, TTLL4, TUBA1A, TUBA1B, TUBA1C, TUBB, TUBB2A, TUBB2B, TUT7, TXNIP, TYW1, UBA6, UBA7, UBASH3B, UBE2A, UBE2C, UBE2V1, UBE2Z, UBE3A, UBP1,
UBR4, UBR7, UBXN11, UCP3, UGCG, UHRF1, UNC13A, UNC13D, UNC5A, UQCC1, URGCP, USP11, USP27X, USP36, USP37, USP42, USP43, USP48, VAV2, VCL, VGF, VGLL3, VHL, VMP1, VPS13D,
VPS18, VPS25, VPS37C, VPS4A, VRK1, VSIG10L, WARS1, WASHC5, WDHD1, WDR1, WDR19, WDR20, WDR25, WDR33, WDR35, WDR44, WDR45, WDR48, WDR6, WDR76, WEE1, WIPF1, WLS, WNT7B, WTIP,
WWTR1, XAF1, XPO6, XRCC5, YLPM1, YTHDF1, YWHAE, ZBED5, ZBTB21, ZBTB7A, ZBTB9, ZC3H10, ZC3H12A, ZC3H3, ZC3H7B, ZC3HAV1, ZDHHC14, ZDHHC23, ZDHHC4, ZFAND5, ZFHX3, ZFP36, ZFP36L1, ZFP36L2, ZFP69B,
ZFTA, ZFYVE19, ZFYVE26, ZFYVE27, ZG16B, ZIM3, ZNF12, ZNF121, ZNF133, ZNF142, ZNF189, ZNF229, ZNF26, ZNF267, ZNF275, ZNF304, ZNF316, ZNF319, ZNF324B, ZNF326, ZNF337, ZNF358, ZNF385A, ZNF397, ZNF410,
ZNF43, ZNF436, ZNF445, ZNF462, ZNF469, ZNF518B, ZNF548, ZNF579, ZNF585B, ZNF592, ZNF609, ZNF623, ZNF629, ZNF641, ZNF655, ZNF697, ZNF746, ZNF800, ZNF814, ZNF827, ZNF853, ZNFX1, ZNHIT6, ZNRF3, ZP4,
ZSCAN22, ZSCAN9, ZSWIM1, ZSWIM4, ZWILCH, ZYX

Down-regulated or lower (1614):
AACS AAMDC ABCB7 ABCG2 ABHD10 ABHD17B ABHD18 ABHD8 ABLIM1 ACACA ACAD11 ACADM ACADSB ACBD5 ACBD6 ACBD7 ACOT13 ACSL3 ACSS1 ACTL6A ACTR3C ACTRT3 ADGRL2 ADH5 ADI1
ADIPOR1 ADIPOR2 ADM ADORA1 ADPRH ADSS1 ADSS2 AFAP1L1 AFAP1L2 AFMID AGBL5 AGK AGO1 AGTR1 AGTRAP AIDA AIF1L AIFM1 AIMP2 AK1 AK4 AK6 AKIP1 AKIRIN1 ALDH7A1
ALDOC ALG11 AMACR ANAPC11 ANAPC15 ANAPC16 ANAPC5 ANGEL2 ANK3 ANKRD2 ANKRD65 ANP32A ANTXR1 ANXA6 AP1M2 AP1S1 AP1S3 AP3M1 APCDD1L APIP APOC1 ARCN1 ARFGEF3 ARHGAP19 ARHGEF37
ARHGEF39 ARHGEF6 ARID4B ARIH2 ARL16 ARL3 ARL6 ARL6IP1 ARL6IP4 ARPC1A ARRB1 ARV1 ASB9 ASF1A ASNS ASPM ASRGL1 ATF7IP ATF7IP2 ATG12 ATG3 ATG4A ATG4C ATOSA ATOX1
ATP11A ATP23 ATP2B3 ATP5F1B ATP5F1C ATP5IF1 ATP5MC1 ATP5MC3 ATP5MF ATP5MG ATP5MK ATP5PB ATP5PD ATP6V0B ATP7B ATPAF1 ATPSCKMT AURKA AURKAIP1 AVPR2 B3GALNT1 B3GALNT2 BABAM1 BAG1 BANF1
BANK1 BASP1 BBIP1 BBX BCAS1 BCAS4 BCCIP BCHE BCL11B BCL7A BFAR BHLHE41 BID BIRC5 BIVM BKGD BLTP2 BMPR1A BNIP3 BNIP3L BOLA2B BORA BPHL BPNT1 BRCC3
BRD8 BRI3BP BROX BSCL2 BTNL9 BUB1 BUB1B BUD23 BZW2 C10orf90 C11orf98 C14orf132 C1orf174 C1orf198 C1orf226 C1QBP C1QTNF12 C1QTNF6 C22orf39 C9orf85 CA4 CA8 CABLES1 CABYR CACNA1B
CACNA1H CACUL1 CALCOCO2 CAMK2G CAMLG CAPN12 CAPZB CARD8 CARHSP1 CASC3 CASP6 CASP9 CAVIN2 CBLN2 CBX1 CC2D2B CCDC112 CCDC124 CCDC125 CCDC138 CCDC163 CCDC167 CCDC50 CCDC77 CCDC85B
CCDC88B CCM2L CCNA2 CCNB1 CCNB2 CCNC CCNG1 CCSAP CCSER2 CCT3 CD24 CD300C CD320 CD46 CDC123 CDC20 CDC25C CDC40 CDC42BPA CDC42EP4 CDC73 CDCA3 CDCA7L CDCA8 CDH18
CDK11A CDK15 CDK19 CDK2AP1 CDK2AP2 CDK8 CDKN2C CDKN3 CDV3 CDYL CEBPZOS CECR2 CENPA CENPE CENPF CENPL CENPW CEP170 CEP20 CEP43 CEP55 CEP57 CEP57L1 CEP70 CEP83
CEP85 CEP97 CES1 CETN3 CFAP126 CFAP96 CFHR3 CFL2 CGREF1 CHCHD1 CHCHD3 CHCHD6 CHEK2 CHKA CHLSN CHMP5 CHORDC1 CHPT1 CHRNB1 CIAO2A CIB1 CIMAP3 CITED2 CKAP2 CKB
CKS2 CLIC4 CLINT1 CLNS1A CLTA CMBL CMSS1 CNBP CNIH4 CNNM1 CNOT7 CNOT8 CNST COA4 COA6 COA7 COG2 COG6 COG7 COL11A1 COL4A5 COMMD10 COPB2 COPRS COPS5
COPS6 COPZ1 COQ5 COQ8A COQ9 COX11 COX14 COX17 COX4I1 COX5A COX6A1 COX6B1 COX6C COX7A2 COX7A2L COX7C COX8A COXFA4L3 CPPED1 CRABP2 CRACR2B CREG1 CRYZ CSDE1 CSNK2A2
CTBP2 CTNNBIP1 CTSH CUEDC2 CUL4A CUL5 CUTA CWC27 CYB561 CYB5A CYB5R2 CYB5R5 CYGB CYP4X1 CYP51A1 CYTH3 DBF4 DBI DBT DCAF11 DCAF6 DCAF8 DCP2 DCPS DCTN3
DCTPP1 DCUN1D1 DCUN1D5 DDIT3 DDX50 DECR2 DENND10 DENND1B DENND5B DENR DEPDC1 DEPDC1B DEPDC7 DEPTOR DESI2 DHCR24 DHCR7 DHRS3 DHX32 DIMT1 DIPK1C DIXDC1 DKK3 DLAT DLGAP1
DLGAP5 DLX6 DMAP1 DMPK DNAH14 DNAJA4 DNAJB4 DNAJB5 DNAJB6 DNAJC8 DNPH1 DPCD DPM3 DRAP1 DTD2 DTNB DTNBP1 DTYMK DUSP6 DYNLT2B DZIP1 DZIP3 EBNA1BP2 EBPL ECH1
ECHS1 ECI1 ECI2 ECSCR ECT2 EDARADD EDIL3 EEF1A1 EEF1AKMT2 EEF1AKMT4 EEF1G EFNB2 EGFL7 EGLN1 EGLN3 EI24 EIF2D EIF2S3 EIF3I EIF4EBP2 EIF5A2 EIPR1 ELF3 ELOA ELP4
EMD EME2 ENDOG ENO2 ENOPH1 ENSA EPB41 EPB41L2 EPB41L4B EPB41L5 EPHA3 EPHA4 EPHA5 EPHA7 EPRS1 ERCC5 ERCC8 ERG28 ERGIC1 ERI3 ERO1B ERP27 ESD ESRP2 ESYT3
ETFA ETV5 EXOSC1 EYA1 F11R FAABTP FAAP100 FADS2 FAHD2B FAM131A FAM13A FAM13B FAM162A FAM174B FAM216A FAM217B FAM220A FAM241B FAM3B FAM53C FANK1 FAR2 FASTKD1 FBH1 FBL
FBXO2 FBXO25 FBXO27 FBXO44 FBXO6 FCHO2 FDFT1 FDPS FER FGFR2 FIBP FKBP14 FKBP3 FLAD1 FLOT1 FMN1 FMN2 FN3K FRAT1 FRAT2 FRMD3 FRRS1L FTH1 FTL FUCA2
FUNDC1 FXR1 FYTTD1 FZD2 FZR1 GABARAPL1 GALM GALNTL5 GAPDH GARIN2 GARIN5A GAS2L3 GATA2 GCA GCAT GCHFR GDA GDE1 GDNF GGA2 GGACT GGH GGPS1 GK5 GLB1L2
GLMP GLOD4 GLRA3 GLRX3 GLTP GLUL GMPS GNAZ GNE GNG12 GNPAT GNPDA1 GOLGA6L9 GOLT1A GPATCH1 GPATCH3 GPBP1L1 GPIHBP1 GPN1 GPN3 GPNMB GPRIN2 GPX4 GPX7 GRAMD2B
GRB2 GREM2 GRHPR GRIA3 GRIK5 GSTM3 GSTO1 GSTP1 GSTT2B GTF2E1 GTF2H1 GTF2H2 GTF3A GUK1 H2AC6 H2AZ1 H2AZ2 H2BC11 H2BC21 H2BC4 H2BC5 H3-3B HACD1 HACD3 HAP1
HAPLN1 HAPLN3 HAX1 HBP1 HBQ1 HCCS HDAC1 HDAC3 HDGF HDHD5 HDIP1 HEATR5A HENMT1 HES6 HEXIM1 HEXIM2 HHIPL2 HINT1 HLTF HMBS HMCES HMGB2 HMGCL HMGCR HMGCS1
HMGN2 HMMR HMOX2 HNF4G HNRNPC HOMER2 HOMEZ HOXA3 HOXB13 HOXB3 HOXB5 HOXB6 HOXB7 HOXB8 HOXC12 HOXC13 HOXC9 HPGD HPS3 HS1BP3 HSBP1L1 HSD17B7 HSDL2 IARS2 ID1
ID2 IDH1 IDH2 IDI1 IFI6 IFITM10 IFITM2 IFT22 IFTAP IGF2BP1 IGFBP2 IL17B ILF2 IMMP1L IMPA1 IMPA2 IMPACT IMPDH2 INHBB INPP5F INSIG1 INTS7 IPO9 ISCA1 ISOC2
ISY1-RAB43 ITM2C IVD JMJD4 JMY JPH4 JPT1 JPT2 JTB KANSL1 KANTR KAT6B KATNA1 KAZN KCNJ2 KCNN4 KCNQ2 KCNT2 KCTD14 KCTD3 KDM1A KDM5B KHDRBS3 KIAA1191 KIF14
KIF18A KIF1A KIF20A KIF20B KIF2C KIF4A KIFAP3 KIT KITLG KL KLHDC3 KLHL12 KLHL24 KLHL7 KMT5A KNOP1 KNSTRN KPNA3 KRABD2 KRT10 KRT18 KRT19 L3MBTL4 LACTB2 LAGE3
LAMTOR1 LAMTOR4 LAMTOR5 LANCL1 LAPTM4B LARS1 LBHD1 LBR LDAH LDB2 LDHA LDHB LGALS4 LGALS8 LIN9 LLGL2 LMBR1 LOC102724652 LPCAT3 LPGAT1 LPIN1 LPIN2 LRIT3 LRRC14B LRRC20
LRRC27 LRRC28 LRRC58 LSAMP LSG1 LSM10 LSM2 LSM4 LSM5 LTAP1 LYPLAL1 LYRM1 LYRM4 LYRM7 MACROH2A1 MAD2L1 MAF1 MAP1LC3B MAP2K6 MAP3K15 MAPKAP1 MARCHF2 MARCHF5 MARCHF7 MARCHF8
MARVELD2 MAT2B MATCAP2 MBD5 MBOAT2 MBTD1 MBTPS1 MCCC1 MCMDC2 MCRIP2 MCTP1 MDFIC MDH1 MDK MEA1 MED19 MED28 MED29 MED30 MEIOB MESP2 MEST METAP1 METAP1D METAP2
METTL13 METTL15 METTL23 METTL25 METTL26 METTL2A METTL2B MFGE8 MGAT4A MGST1 MGST3 MICB MIEN1 MIS18BP1 MIX23 MKNK1 MKNK2 MKRN1 MLST8 MMAB MMADHC MNMIP1 MNT MORN4 MPC2
MPG MPHOSPH6 MPHOSPH9 MPP2 MRGBP MROH6 MRPL12 MRPL23 MRPL24 MRPL3 MRPL30 MRPL33 MRPL34 MRPL37 MRPL40 MRPL49 MRPL51 MRPL55 MRPL58 MRPL9 MRPS14 MRPS15 MRPS16 MRPS17 MRPS18A
MRPS23 MRPS24 MRPS26 MRPS27 MRPS31 MRPS33 MRPS34 MRPS5 MRPS6 MRPS7 MRPS9 MRS2 MRTO4 MSL3B MSMO1 MSRB1 MSRB3 MTA3 MTCH2 MTFMT MTFR1 MTFR1L MTHFR MTO1 MTREX
MTRFR MTX2 MUSK MVD MVK MX2 MXI1 MXRA7 MYCBPAP MYEF2 MYH15 MYL6B MYO5C MYRIP MZT1 MZT2A N4BP2L2 NAA10 NAA38 NABP2 NAP1L3 NARS2 NAXE NCAPD2 NCBP2
NCOA7 NDC80 NDFIP1 NDFIP2 NDRG1 NDRG3 NDUFA10 NDUFA12 NDUFA2 NDUFA3 NDUFA6 NDUFA8 NDUFAB1 NDUFAF2 NDUFAF8 NDUFB10 NDUFB2 NDUFB4 NDUFB5 NDUFB6 NDUFC2-KCTD14 NDUFS2 NDUFS4 NDUFS5 NDUFS6
NEBL NEK2 NEK6 NEK7 NELFCD NENF NEU3 NEU4 NEUROD2 NEXMIF NFIA NFS1 NHERF1 NHERF2 NHLRC4 NINJ2 NIPSNAP1 NIPSNAP2 NIPSNAP3A NKD2 NLK NLN NLRP2B NMD3 NME1
NME1-NME2 NME2 NME3 NME4 NOL3 NOPCHAP1 NOSIP NPB NPM1 NPW NQO2 NR1H3 NRDC NREP NSDHL NT5C2 NT5C3B NT5DC1 NT5DC2 NTPCR NTRK2 NTS NUAK1 NUDCD2 NUDT1
NUDT13 NUDT16L1 NUDT2 NUDT5 NUDT6 NUF2 NUP37 NUPR1 NVL NXPE3 OAT OAZ1 OAZ2 OCLN ODR4 OIP5 ONECUT3 OPRL1 ORC4 OSBPL10 OSBPL1A OSBPL2 P4HA1 PAAF1 PACC1
PACSIN3 PAIP2 PAM16 PANK3 PARL PARP1 PARPBP PARVB PAX2 PCBD1 PCCB PCDH10 PCDH18 PCDH20 PCDH7 PCDH9 PCTP PCYT2 PDAP1 PDCD2L PDCD4 PDE6D PDGFD PDHA1 PDHX
PDIA5 PDK2 PDK3 PDLIM2 PDPK1 PDRG1 PDXDC1 PEA15 PEBP1 PECR PEX19 PEX2 PFDN2 PFDN6 PFKFB2 PFKFB4 PGAM4 PGAM5 PGF PGK1 PGM1 PGP PHB1 PHB2 PHETA2
PHF21A PHPT1 PIBF1 PIF1 PIH1D1 PIK3C2B PIK3CB PIK3R3 PIM2 PIMREG PIR PITRM1 PKP4 PLA2G12A PLCE1 PLCXD1 PLGLB1 PLIN2 PLK1 PLOD2 PLPP7 PLS1 PLS3 PLSCR1 PLSCR2
PLSCR4 PMS2 PMVK POC1A POC5 POLDIP2 POLK POLR2D POLR2F POLR2G POLR2H POLR2J POLR2J2 POLR2L POLR3G POLR3GL POMT1 POP7 POT1 PPA1 PPCS PPFIA4 PPFIBP2 PPIA PPM1H
PPM1L PPP1CA PPP1CC PPP1R14B PPP1R1B PPP1R2 PPP2R2B PPP2R2C PPP2R5A PPP2R5D PRC1 PRDX1 PRDX2 PRDX3 PRDX4 PRELID1 PRELID2 PRG2 PRICKLE1 PRKAG2 PRKCI PRKX PRMT1 PRMT3 PRND
PRPF3 PRPSAP1 PRRT2 PRTN3 PRXL2A PSAT1 PSEN2 PSMB6 PSMD4 PSMD8 PSME1 PSPH PSRC1 PSTK PTCH2 PTCHD3 PTEN PTER PTGES3 PTGR1 PTGS1 PTP4A2 PTPDC1 PTPMT1 PTPN13
PTPN20 PTPRN PTRHD1 PTTG1 PUDP PWWP2B PYCARD QPRT QRSL1 QTGAL R3HDM1 RAB13 RAB20 RAB26 RAB29 RAB32 RAB3D RAB3GAP2 RAB4A RAB5B RAB6B RAB7A RABEPK RABGAP1 RABIF
RACGAP1 RAD17 RAI1 RAMP1 RARRES1 RASL11A RASSF4 RAVER2 RB1CC1 RBM34 RBM8A RBP7 RBPJL RCAN3 RCC1 RCSD1 REEP3 REG4 REPIN1 RER1 REV3L REXO2 RFX5 RGS10 RHEB
RHNO1 RHOBTB3 RHOT1 RIMKLA RIOK3 RIOX2 RMC1 RMND5A RND3 RNF11 RNF130 RNF135 RNF138 RNF14 RNF144A RNF187 RNF5 RNF7 RNPEP RPAIN RPGRIP1L RPL10A RPL11 RPL12 RPL13A
RPL23A RPL3 RPL30 RPL35A RPL37 RPL39L RPL5 RPL6 RPL7A RPL8 RPLP0 RPP30 RPRD1A RPS10 RPS11 RPS14 RPS15 RPS15A RPS17 RPS19 RPS19BP1 RPS2 RPS20 RPS21 RPS23
RPS25 RPS27 RPS3 RPS5 RPS6KB2 RPS7 RPS8 RPSA RPSA2 RRAGC RRAGD RRP15 RSL1D1 RSL24D1 RUMY1 RUMY2 RUMY4 RUVBL1 RYK RYR1 S100A13 S100A4 S100A9 SACK1D SAP30
SAPCD2 SAR1B SARS1 SASH1 SAT2 SC5D SCARB1 SCCPDH SCD SCGB1D1 SCGB1D2 SCIN SCML1 SCNN1A SCNN1B SCO2 SDCCAG8 SDF2L1 SDHAF3 SDHAF4 SDHB SDHC SDHD SEC22A SEM1
SEMA3D SEMA3F SEPHS1 SEPHS2 SERF1A SERF1B SERP1 SERPINB6 SETDB2 SF3A3 SF3B5 SF3B6 SFXN4 SGO2 SGSM1 SGTB SH3BGRL2 SH3D19 SH3KBP1 SH3RF3 SH3YL1 SHLD1 SHTN1 SIGMAR1 SIRAL1
SIRT2 SKIDA1 SKP1 SLC25A13 SLC25A20 SLC25A30 SLC25A33 SLC25A36 SLC25A4 SLC25A43 SLC2A11 SLC31A1 SLC35D4 SLC4A8 SLC50A1 SLC9D1 SLFN12 SLPI SMAP1 SMARCD3 SMARCE1 SMDT1 SMIM1 SMIM10 SMIM26
SMIM3 SMNDC1 SMYD2 SMYD3 SNAP29 SNAP47 SNAPC3 SNCA SND1 SNF8 SNRNP25 SNRPC SNRPD2 SNRPE SNRPN SNUPN SNX10 SNX2 SNX25 SNX3 SNX7 SOAT1 SOAT2 SORBS1 SORD
SOX18 SPA17 SPACDR SPAG5 SPART SPATA31H1 SPATA6 SPATS2 SPINT2 SPOP SPRING1 SPRTN SPRYD7 SPTSSB SREBF1 SRGAP2 SRI SRP9 SRPK2 SRSF9 SS18 SSPN SSR2 SSU72 ST13
ST3GAL4 ST8SIA6 STARD4 STAU2 STIL STK26 STK31 STK32C STMN1 STMN4 STN1 STRBP STUB1 STX3 STX6 STYXL1 SUCLA2 SUCLG2 SUOX SUPT20H SURF2 SUSD3 SWI5 SYBU SYCP2
SYDE1 SYNGR2 SZRD1 TAF12 TAF9 TAGLN2 TAOK3 TARBP1 TARS1 TARS3 TBC1D8B TBCA TBCB TBCE TC2N TCAIM TCEA3 TCEANC2 TDG TDRD5 TDRKH TECR TENT5A TERF1 TESMIN
TFB2M TFCP2L1 TFDP2 TFG TFRC TGFB2 TGFBR3 THAP3 THAP4 THAP8 THOC7 THSD7A TIAL1 TIGAR TIMM10 TIMM17A TIMM23 TIMM8B TIMMDC1 TIPE1 TIPRL TLCD1 TLCD2 TM7SF2 TMA7
TMED4 TMEM120A TMEM126B TMEM135 TMEM141 TMEM14A TMEM14B TMEM14C TMEM183A TMEM218 TMEM223 TMEM258 TMEM26 TMEM41B TMEM47 TMEM9 TMEM97 TMPRSS4 TMSB10 TMSB4X TMTC2 TNFAIP8L2-SCNM1 TOB1 TOM1L1 TOMM20
TOMM22 TOP2A TPD52 TPGS2 TPI1 TPM2 TPRG1L TPT1 TPX2 TRA2B TRAFD1 TRAP1 TRAPPC3 TRIB3 TRIM24 TRIM5 TRIM58 TRIM59 TRIM6-TRIM34 TRIP13 TRPT1 TRUB1 TSC22D4 TSEN15 TSEN34
TSEN54 TSLIG1 TSNAX TSPAN13 TTC33 TTC39A TTK TUB TUBA4A TXLNG TXNDC12 TXNDC17 TXNL1 TXNL4A TXNRD3 UBAC2 UBALD2 UBAP1 UBE2D2 UBE2D4 UBE2J2 UBE2M UBE2S UBE2T UBE4B
UBL5 UBTD2 UCHL5 UCK2 UNC119 UNG UPF3A UPK1B UQCC2 UQCC5 UQCRC2 UQCRFS1 UQCRH UQCRQ UROS USP13 USP28 USP33 UTP18 UVRAG VAMP4 VAMP5 VCF1 VDAC1 VDAC2
VDAC3 VPS8 VSIG10 VTA1 WASF1 WASF3 WBP1L WDR12 WDR77 WNT10A WNT10B WSB2 WSCD2 WT1 WWC2 XKR7 XPO7 XPR1 XTBD1 YBX1 YBX2 YEATS2 YES1 YIPF5 YPEL1
ZBTB18 ZBTB44 ZC3HC1 ZCCHC17 ZCCHC7 ZFAND4 ZFYVE9 ZMYM1 ZMYM2 ZMYM4 ZMYND8 ZNF10 ZNF124 ZNF138 ZNF28 ZNF32 ZNF346 ZNF354C ZNF385D ZNF394 ZNF404 ZNF511 ZNF512 ZNF536 ZNF544
ZNF546 ZNF593 ZNF605 ZNF608 ZNF618 ZNF695 ZNF704 ZNF740 ZNF772 ZNF804A ZNF813 ZNG1B ZP3 ZSCAN2

Gene list: GSE202434,GSE202438 15 V 1 TALAZOPARIB HUMAN
Study: GSE202434, GSE202438
